# Cd45 Cd3 Nk1 Cd122 GSE133313 1

Organism: Mus musculus
Source: Enrichr library RNAseq Automatic GEO Signatures Mouse
Set type: genes differentially expressed between conditions of a GEO RNA-seq study

Up-regulated or higher (250):
9930111J21Rik2, Ace, Acsl1, Afdn, Aff1, AI607873, Akap13, Alox5ap, Ankfy1, Ap2a2, Arfgef3, Arhgap26, Arhgap27, Arl4c, Ascc3, Atf3, Atxn3, Atxn7, Bach1, Camk1d, Carm1, Ccdc88a, Ccr2, Ccrl2, Cd177,
Cd74, Cdk14, Cdk6, Cep85l, Cfh, Chil3, Chml, Ckap5, Cmpk2, Cmtm6, Csf2ra, Csgalnact2, Cybb, Cyp2ab1, Cyth1, Ddx60, Depdc5, Dpp4, Dpy19l1, Dscc1, Dusp1, E2f2, Eif4ebp3, Emilin2, Evi5,
Exoc3, Fbxl5, Fcgr1, Fcgr2b, Fgr, Fos, Fscn1, Gapt, Gbp2, Gcnt2, Glt8d1, Glul, Gm10778, GM10800, GM11168, Gm12070, Gm13316, Gm13841, Gm15899, GM17555, Gm28036, Gm2a, Gm37515, Gm42669, Gm42927,
Gm45105, Gm4956, Gm7206, Gm8210, Gpcpd1, Gpr146, Gvin1, Gvin4, H2-Aa, H2-DMa, H2-DMb2, H2-Eb1, H2-T22, H3f3b, H3f3c, Hcar2, Helz2, Hpse, Hspa1b, I830077J02Rik, Icosl, Idi1-ps1, Ifi204, Ifi205, Ifih1,
Ifit1bl1, Ifit2, Ifitm3, Il11ra3, Il13ra1, Il17ra, Il2ra, Il6ra, Inpp4b, Ints7, Ist1, Jchain, Junb, Kctd12, Kdm7a, Khdc1a, Khdc1b, Khdc1c, Klf11, Klf6, Kmo, Krt80, Lamp2, Leng9, Lrrc8d,
Lrrk2, Ly6c2, Lyz2, Majin, Met, Mga, Mpeg1, Mreg, Ms4a4c, Ms4a6c, Ms4a8a, Msrb1, Psap, Mx1, Mxd1, Naip6, Napsa, Ncf2, Ncoa3, Nlrc5, Nr1d2, Nr4a1, Nudcd3, Nxpe4, Nxt2,
Oas3, Oasl1, Odad4, Pafah1b3, Pcyt1a, Per1, Pggt1b, Phf11a, Phka2, Picalm, Pik3r5, Pim1, Plac8, Plbd1, Plcg2, Plekhf2, Plekho1, Plxnb2, Pmaip1, Pom121, Ppp1r2, Ppt2, Prr5l, Ptpro, Rasgrp1,
Rasgrp4, Reep3, Reep5, Rgl2, Zfp36, Rnf213, Rraga, Rundc3b, Runx1, Samhd1, Sbno2, Scd2, Secisbp2l, Sema4b, Sla, Septin8, Serpinb10, Sf3a3, Sgk1, Sgk3, Sh3bgrl, Sh3bp5l, Sirpb1b, Sirpd, Gda,
Slc29a3, Slc46a3, Slc49a4, Slc8a1, Slfn4, Slfn5, Snip1, Xdh, Sorl1, Spart, Spon1, Ssh2, Stard9, Stat2, Stom, Szt2, Taf9, Tbc1d9, Tcof1, Tet2, Thbd, Ticam2, Tigd2, Tmem131, Tmem176b,
Tmem181b-ps, Tnfrsf1a, Tnfrsf21, Tor1aip1, Tpd52, Trgc1, Trim30a, Trim30d, Trpc4ap, Trps1, Tspan13, Tulp4, Tyro3, Uba7, Ugp2, Ugt1a10, Usf3, Usp6nl, Vcan, Yme1l1, Zbp1, Zbtb18, Zfp36l2, Zfp800, Znfx1

Down-regulated or lower (250):
Rpl14-ps1, Gatd1, Timmdc1, Speer1f, Pde8a, Myh9, Rpl3, Rps24, Gzme, Rgp1, Atg13, Rps3a1, Klrd1, Rasa2, Ubl5, Atat1, Prf1, Rpl37a, Ercc4, Os9, Gm15877, Gm10275, Itgb3, Rpl37rt, Lax1,
Lck, Klra13-ps, Radx, Rps4x, Acsbg1, Dzip3, Bspry, Slc39a14, Rpl18, Vasp, Dab2ip, Gzmf, Cd7, Rpl13a, Clk4, Rpl9, Rps21, Capn5, Gzmg, Hsp90b1, Serpinb6b, Spp1, Card11, Gm16464, Rpl26,
Acap1, Tagap1, Klra8, Atp1b1, Myom1, Trp53i11, Mt2, Naip1, Rps20, Serpinb9, Trmt112-ps2, Cobll1, Lct, Gzmd, Rpl27-ps3, Emid1, Pced1b, Chrna2, Slc27a6, Cysltr2, Gm15500, Fam174b, Slc4a2, Gm15515, Acad11,
Shisa5, Spred2, Epas1, Eef1a1, Rps3, Gm7536, D16Ertd472e, Rps18, Ppp4r1l-ps, Rps15a, Trmt1, Tmsb4x, Spred1, Myo6, Ccnd2, Eps8l2, Cox7a2l, Wnk1, Ctla2a, Havcr2, Rpl39, Mif, Scin, Rpl23, Arnt2,
Avil, Atp8b4, Rpl38, Eme2, Rps5, Nedd4, Ctnnd2, Tuba1a, Pld2, Gem, Tpm3-rs7, Rcsd1, Alox5, Nkg7, Id2, Ca5b, Calr, Zer1, Kctd14, Rplp1, Mtmr1, Hnrnpa3, Dmwd, Myo10, Nudcd2,
Ugcg, Rpl6, Osbpl7, Klrc2, Cd55, Klra7, Rps8, Spin2c, Rps23, Ctsd, Mpp7, Rgs3, Tnk2, Rpl36, Entpd4, Alg5, Eid1, Itga1, B4galnt1, Aoah, Rplp0, ADSS, Cilk1, Eef2, Cnot10,
Rpl35rt, Tgfbr2, Fcer1g, Pdia3, Rpl29, Cd52, Trpm2, Hmga1, Rpl10a-ps1, Gm14017, Rps6-ps4, mt-Co2, Ctsw, Bcap29, Gm5537, Etv5, Spry4, Gzmc, Crim1, Arfgap3, Pdia4, Eef1g, Faah, Ctsg, Arap3,
Dok2, Galnt1, Itih5, Nup37, Tubb6, Rpl30, S100a6, Chpf2, Nr4a2, Tcf7, Sh2d1b2, Plaat3, Klrk1, Styk1, Tnfrsf9, Rpl4, Txk, Sh2d2a, Erdr1x, Rps23-ps1, Bin1, Adamts14, Uba6, Gm9531, Creb3l2,
Gtpbp2, Dnajc12, Fbxo30, Rpl21, Sypl1, Rpl22l1, Cmtr2, mt-Co3, Tpt1-ps3, Fau, Rpsa, Mt1, Lap3, Ca2, Gm20716, Tmsb15a, Gpr68, Hcfc2, Padi2, C1qtnf6, Adam8, Tmem147, Ugt1a7c, Snrpg, Rps14,
Gnpda1, Rpl35a, St3gal6, Pabpc1, S100a11, Zbtb32, Trbc2, Sdf2, Capg, Rpl36a, Cdc26, Sema4c, Rgs16, Cd300ld4, Rpl32, Rack1, Polr2k, Rpl13, Sytl2, Oser1, Gnas, Kit, Manf, Coxfa4l3, Rps12-ps3

Study: GSE133313
